AA-84-BX70_10uM
Homo sapiens, Harmonizome dataset NIBR DRUG-seq U2OS MoA Box Gene Expression Profiles

Dose=10uM, (3R,5S)-N3-Cyclopropyl-N5-((R)-1-ethoxy-4-methylpentan-2-yl)-N3-(4-ethoxy-5-ethylpyridin-2-yl)piperidine-3,5-dicarboxamide, Renin Inhibitors targeting REN (Novartis, 25141650)

Link: https://pubchem.ncbi.nlm.nih.gov/compound/25141650
Set type: drug perturbation
Association: gene-drug perturbation associations by differential expression of gene following drug perturbation
Measurement: gene expression by RNA-seq

Increased expression (9):
BUD31, ACTR1A, CETN2, YWHAB, UCK2, UBC, KRT18, DHX37, PSMC3

Decreased expression (7):
SFTPA2, ATP6V0C, KMT2E, MAGT1, FASTKD2, LDLR, CALM2
